Organism: Homo sapiens
Source: Enrichr library L1000 Kinase and GPCR Perturbations
Set type: genes differentially expressed after knockdown, knockout, mutation or overexpression of the named gene
Resource: https://clue.io/

Up-regulated or higher (300):
ABCB8, ABL1, ADRB2, AFG2B, AGER, ALAD, ALLC, ALOX5, ANAPC13, ANKRD1, ANXA11, ANXA2P1, APOBEC1, ARFGEF2, ARSD, ASNS, ATP4A, ATP8B3, ATXN2L, BATF, BECN1, BLVRA, BORA, BPESC1, BPY2,
BST2, BTN2A2, BTN3A2, CA5A, CABP2, CABYR, CACNA1B, CARMIL1, CBARP, CCDC134, CCL25, CCNL2, CDCA4, CDK13, CDK5R2, CDKN2D, CENPO, CEP170B, CERS4, CHKA, CHPF2, CHRNA10, CHUK, CIZ1, CR1,
CSNK1G1, CTLA4, CUX2, CXCL6, CYP11B1, CYSLTR1, DBF4, DCAF11, DCAKD, DIABLO, DLST, DNAAF1, DNAJC24, DPY19L2P2, DRC4, DSG2, DSN1, EBLN2, EEF1A1, EFR3B, ELOVL6, ELP6, ENTPD2, EPHX3, ERCC3,
ERO1A, ESRRB, EXTL1, FAIM, FAM149B1, FBXO2, FBXO24, FBXW2, FCN1, FES, FGD2, FGF13, FKBP1A, FTL, FUT7, GAL3ST1, GALK2, GCC2, GNAZ, GNL3LP1, GOLGA8H, GPR4, GPR6, GRK3, GSG1,
GSPT1, GTF2H2B, GTF2H3, GUCA1A, H1-1, H3-4, H6PD, HCK, HEYL, HK1, HLA-DMA, HNF1A, HOXA10, HOXA7, HOXD9, HSP90AA1, HTR7, ICA1, IFI30, IGLV6-57, IKBKG, IL21, IL33R, IL9R, ITGB3,
KANK3, KAT2B, KCNB1, KCNH1, KCNK1, KCNK3, KDM3B, KEL, KIAA1661, KIDINS220, KIF3C, KLF8, KPTN, KRIT1, LAG3, LAMTOR5, LCMT2, LFNG, LOC100134713, LPCAT4, LRIT1, LRP6, LRRC36, LUC7L2, LXN,
MAD1L1, MAN1A2, MAP3K13, MAP3K7, MATN4, MCAM, MGA, MGC13053, MIEF1, MIOS, MLNR, MMP7, MPIG6B, MRPL3, MTHFR, MTMR8, NCK2, NDE1, NFKB2, NKX2-8, NKX6-1, NOL11, NPAS1, NPY5R, NPY6RP,
NUDT6, OARD1, OPRL1, OR2H2, OR3A3, ORC4, OSM, PART1, PAX4, PCYT1B, PEMT, PHLDA3, PIDD1, PILRA, PLEKHH3, PLSCR3, POLH, POLL, PPARD, PPM1A, PPP1R2C, PPP4R4, PRO2964, PSMC6, PSMG2,
PTEN, PTPN22, PXMP4, QTGAL, RAD17, RALGAPB, RAP2B, RARB, RASAL2, RASGRP2, RBMXL2, RBP4, RCE1, RDH11, REEP4, RGS14, RIC8B, RIGI, RMDN3, ROPN1B, ROR1, RPA3, RPL13, RPL13P5, RPL35A,
RPL37, RPS12, RPS14, RPS2, RPS24, RRAD, RSPH14, RXFP3, S100A5, SACK1E, SAFB, SCFD1, SCNN1B, SCNN1D, SCP2, SDHD, SDK2, SENP3, SH2D3C, SIM1, SLC16A3, SLC25A14, SLC35E2B, SLC5A7, SLC6A20,
SMG8, SND1, SOX14, SSTR5, SSX2IP, ST3GAL6, STC2, STK4, SULT4A1, SURF2, SYNGR3, TAF9B, TASOR2, TBCD, TBL1Y, TEDC2, TFDP1, TLR1, TMPRSS5, TNXB, TP73, TRADD, TRMO, TRPC4AP, TRPC6,
TUBG1, UFL1, USP11, USP19, USP34, VTI1B, WAPL, WDR83OS, WIPI2, WNT1, WNT3, ZBTB17, ZBTB7A, ZC3H7A, ZC3H7B, ZEB2, ZFTRAF1, ZIC4, ZIM2, ZNF180, ZNF335, ZNF35, ZNF614, ZNF692, ZPR1P1

Down-regulated or lower (300):
KIAA0319, PGM3, MAGEB4, EPHA5, AGO2, PAX3, MTMR1, PSG11, TRMT9B, KATNIP, CDH9, MED31, ZWILCH, GDAP2, EPB41L1, F10, SNTB2, RPS4X, KLK2, FAABTP, TAF5, NVL, NCBP1, ECM2, PPP1R37,
ZNF225, GPC5, IFT46, UNC5C, ADGRB3, CBLN1, GPATCH4, AGGF1, CHML, YIPF3, SH2D4A, DYRK1A, ELOB, TFCP2L1, ZBTB6, WSB1, SIRT4, IK, POU6F1, PITPNM3, TTLL5, CLN6, PPP1R10, ASIC1, BORCS8,
BRIP1, RYR3, AIMP1, FOCAD, PCDHGA11, GYS2, CCR10, TBC1D29P, ABCB11, CFAP70, TMCO1, RPE65, GRIK1, IFNA4, CCDC30, SNU13, GID4, HLA-A, CRLF2, TRIP13, WEE1, TNK1, CIT, PHF10, SLC18A2,
C1QL1, VPS13B, DNAAF5, TAS2R13, CRYL1, MLLT1, ZNF41, GRIK2, COL19A1, OR3A1, HABP4, PATJ, BCAS2, HTRA1, FAM124B, FUT9, PIK3C3, NAT9, POU3F1, SCYL2, CYP2C9, SLC1A2, FBXO28, SCRN3, GRAP,
RIPK4, TTLL4, UBA1, RBMY2FP, SLCO1A2, AKAP5, HDAC4, ZNF440, H3C6, SHB, ARID5A, TWSG1, NLGN3, ACOT13, KIAA1614, IL1A, LATS1, TNFRSF21, CDKL2, GNAT2, UEVLD, AGPAT3, CWH43, ATF7, OR1A1,
SFSWAP, NBN, SLC39A1, NFX1, NDUFA9, RUSC2, DIAPH2-AS1, CCL1, UGGT2, KCNJ9, RNASEH2B, SERPINF2, CETP, PNP, BTRC, NOL6, FOLH1, ATP7B, HSD3B2, RUNX2, RHAG, PTPN1, OPN1SW, TRIT1, DNMT3L,
TCP10L3, TNR, MC3R, THPO, GML, OPRK1, NPTX2, SPIN2A, SNX7, PIK3R5, PUS7L, FLJ20712, AQP4, SLC30A1, IL20RA, WTAP, MS4A5, FBXO22, CHRNE, TICAM1, UGT2B15, HMGB1, PHF21A, CSN2, TRMT44,
OSBP, ACRV1, SLC44A1, GORASP2, TNNI3, RHBG, RETREG1, SRP72, COL7A1, SMG9, PREX2, LOC157562, LRAT, EPS15L1, DNAH2, TNFRSF4, GRK4, ADRA1A, TWF1, TEX261, USP2, AMH, SLIT3, ASPSCR1, PIK3C2G,
AFAP1, GALT, RPL19, HACD3, MYO7B, RPL32, MAIP1, SLC38A12, PLPPR2, ADAM9, GEMIN8, G6PC1, FGF1, EXT2, GDF11, TP53BP2, CHRNB3, CCNT1, ASB7, ACHE, MAGEC3, PDS5B, ADGRB2, CACNG1, HRH1,
CD5L, H3C11, FEM1C, THEM6, FCHSD2, LCMT1, YPEL1, SBF1, NAA15, DUSP21, RPL7A, LCAT, SLC15A1, DPYSL3, LOC100129250, SLC18A1, CADM3, MPL, ANKRD2, INSL6, TNFSF12, LINC01558, HNRNPH2, PBOV1, FAM114A1,
RRAGB, CYP3A43, MIP, KDM4C, FCN2, RPL21, ZNF3, RAB6A, WRNIP1, ZFP36L1, AAK1, NBAS, RPLP0, HAUS4, USP9X, IL19, NEK2, CYP2C8, CRYGC, NSD3, CCT8, PAWR, SP3P, PORCN, FEM1B,
CPAP, SMARCA5, KIAA0040, CPSF4, SLC23A2, DDX23, AFDN, PSMD4, TBC1D5, GFM1, GPR161, MYH15, DDAH1, KDM4A, ENPP1, POU1F1, LPAL2, FGF20, ABCC9, CHRNB4, RPL5, NDST4, RTL8A, CDH12, SIRT2

Gene list: GPR128 knockdown 96h HCC515
